Gene list: LJP008 HCC515 24H-BIX-01294-0.37
Species: Homo sapiens
Database: Enrichr library LINCS L1000 Chem Pert
Set type: genes differentially expressed after treatment with a drug or compound
Resource: https://clue.io/

Up-regulated or higher (34):
- SLPI (secretory leukocyte peptidase inhibitor)
- IGFBP6 (insulin like growth factor binding protein 6)
- NID2 (nidogen 2)
- MYLK (myosin light chain kinase)
- CCN3 (cellular communication network factor 3)
- PECR (peroxisomal trans-2-enoyl-CoA reductase)
- FLRT3 (fibronectin leucine rich transmembrane protein 3)
- SCD5 (stearoyl-CoA desaturase 5)
- TSPAN8 (tetraspanin 8)
- RRS1 (regulator of ribosome synthesis 1)
- PRKCH (protein kinase C eta)
- ERAP2 (endoplasmic reticulum aminopeptidase 2)
- SGCB (sarcoglycan beta)
- TNC (tenascin C)
- CASP2 (caspase 2)
- COL14A1 (collagen type XIV alpha 1 chain)
- RARRES1 (retinoic acid receptor responder 1)
- TRDV3 (T cell receptor delta variable 3)
- RCAN1 (regulator of calcineurin 1)
- MXRA5 (matrix remodeling associated 5)
- S100A9 (S100 calcium binding protein A9)
- HBB (hemoglobin subunit beta)
- ADIRF (adipogenesis regulatory factor)
- NELL2 (neural EGFL like 2)
- PRDX2 (peroxiredoxin 2)
- DKK1 (dickkopf Wnt signaling pathway inhibitor 1)
- HDGFL3 (HDGF like 3)
- SSR3 (signal sequence receptor subunit 3)
- CDH1 (cadherin 1)
- TRD (T cell receptor delta locus)
- SSBP2 (single stranded DNA binding protein 2)
- FCGR3B (Fc gamma receptor IIIb)
- KLF5 (KLF transcription factor 5)
- TMEM47 (transmembrane protein 47)

Down-regulated or lower (28):
- ATP6V1D (ATPase H+ transporting V1 subunit D)
- CD74 (CD74 molecule)
- CD9 (CD9 molecule)
- CDKN2A (cyclin dependent kinase inhibitor 2A)
- CKB (creatine kinase B)
- DSP (desmoplakin)
- EGFR (epidermal growth factor receptor)
- FGFR3 (fibroblast growth factor receptor 3)
- GNAS (GNAS complex locus)
- HPGD (15-hydroxyprostaglandin dehydrogenase)
- KRT18 (keratin 18)
- KRT7 (keratin 7)
- KRT8 (keratin 8)
- MLPH (melanophilin)
- MT1E (metallothionein 1E)
- MT1M (metallothionein 1M)
- MTUS1 (microtubule associated scaffold protein 1)
- PEG3 (paternally expressed 3)
- PFKP (phosphofructokinase, platelet)
- PGAM1 (phosphoglycerate mutase 1)
- PLEKHA5 (pleckstrin homology domain containing A5)
- RNASE1 (ribonuclease A family member 1, pancreatic)
- RPIA (ribose 5-phosphate isomerase A)
- SGK1 (serum/glucocorticoid regulated kinase 1)
- SLC38A1 (solute carrier family 38 member 1)
- SPRED2 (sprouty related EVH1 domain containing 2)
- SST (somatostatin)
- TES (testin LIM domain protein)
